Organism: Homo sapiens
Source: Harmonizome dataset GEO Signatures of Differentially Expressed Genes for Viral Infections
Set type: virus perturbation
Association: gene-virus associations by differential expression of gene following viral infection
Measurement: gene expression by microarray

Increased expression (300):
PHTF2, NGF, AR, XAF1, CSN1S1, GCKR, TBC1D7, F12, ALG3, POU2F3, CIMIP2C, TFAP2D, YY1, FAM151B, C19orf25, UBE2E2, SSTR3, MYO5B, RSPO2, MISFA, PRDX1, PANK4, PLA2G4D, HCN3, FLOT2,
HLA-C, PKDREJ, LINC02897, KDM2B, RHEBL1, MT2A, ZC3H12C, SPEF1, PIEZO2, PRR11, CRYBA2, ING5, MAPK10, SREBF2, SPINK4, PPEF2, FAAH2, OXSM, STARD4, DSCC1, IL17B, PTX3, SH3RF3, KRTAP19-1, PPP2R5E,
LTB, ZNRD2, ABHD14B, FPGS, TNFSF10, TCL1A, ZBTB7A, DMRT3, KLK2, PSG4, FGF13, CD37, MOG, SHROOM3, IL6, RPE, ANXA6, DRC11, OR2M4, SULT1A3, VCF1, RBBP9, GLYCTK, PRKAA1, TIPE3,
MTMR9, GK2, KRABD3, TLK2, SAMD9L, PGC, POLR2F, LOC643085, DRD1, MARCHF3, RNASE10, ASPN, PART1, SLC35H1, B3GALNT2, CCDC166, SPINK7, ART3, KPNA3, NRG1, AARSD1, ZMIZ1, DYNLL2, DTYMK, GABRB2,
DCLK3, ERCC3, IFIT3, ANKRD23, ANKLE1, NECAP2, GSTZ1, SDAD1, SSRP1, TYRO3, GCFC2, LPAR3, HSD17B10, SACK1F, RBAK, MYO5A, DHFR2, RUSC1, DAB2IP, PRMT2, MSH5, GATM, ATP6V0E2, KLHL6, GNB4,
ENPP5, IFT172, CD81, UBA52, CCDC102A, PANK3, RIPOR3, GNL3, SH3GLB2, ST3GAL6, CORO1A, GAD1, REST, RILPL2, TJP3, ZC3H15, TUBA1B, ABCD1, HSPB9, TMEM109, C16orf82, GZMK, C3orf38, NOTO, BST2,
ZNF226, CYP4A11, BIRC2, IFI27, PITRM1, C8orf74, PDZK1, ACTN3, ZNF19, PVRIG, ABCA1, LCOR, KIF14, FNDC4, HTRA1, OR8D4, HES3, PER2, AGFG2, ZNF624, NSUN5, THBS1, CIMIP2A, EFCAB11, NKX6-1,
G6PD, PSD, DCAF5, BLOC1S2, KLF4, CYP11A1, LOC286071, CCDC17, LCORL, SGSM1, RPS6, KIN, MORC2, ZMAT4, FNDC11, ZNF585A, CAP2, ADSS2, BACE1, SLC6A7, LSM6, SEMA4G, BMP2, PPP1R1C, SLC4A5,
ADORA1, TFCP2L1, KLK7, SLC35D2, PPP2R2A, NAT1, USP31, SUPV3L1, TCFL5, XDH, CHST12, CORO1B, MYOZ2, TMX1, SPON1, PCDHB19P, SKIC2, DHX8, EYA3, ITPR2, PPY, FAM124B, NOL6, GUSB, NOX4,
HCP5, RHOJ, ANKRD40, SLC19A1, TMEM200A, BTN3A1, KBTBD13, ZC3H7A, RPL23AP4, NCOA6, NAPEPLD, NFAT5, R3HDM1, CCDC27, ARFGAP2, FAM78B, NR4A1, OR3A3, TTC3, TMEM156, POLR2I, DPEP3, STMN2, RRP8, LOC100505776,
HUNK, ATP1B4, POLR2G, PIGP, EIPR1, ZBTB7B, BMX, TRNT1, SIGMAR1, HLA-H, NDRG4, PIGS, LILRB3, TMEM132C, COPB2, PCDHGA8, CABYR, RDH16, NAAA, PPARA, HLA-DRB5, VIL1, SCNN1D, GPR37L1, TJAP1,
TTLL8, DDX19A, INPP5J, PFKM, TRPV6, TP53TG3, C15orf40, CHD3, THY1, AGTRAP, HOXA2, PSG6, BNIP2, COMP, LOC100130078, TNNI3, DUSP10, DCAF4, USP20, C6, NR1D2, GEMIN4, NR0B2, RNPEP, SARS1

Decreased expression (300):
DHCR24, POLD2, SLC10A2, HBP1, SSX4, NIPAL1, KRT75, RFC2, CACNB1, LOC100287166, HLA-DRB4, SIT1, CYP19A1, PRKRIP1, REXO2, TBC1D17, PPT1, ZDBF2, SLC25A12, HIF3A, KIF18A, KCTD2, PTGER3, PTGDS, BIRC5,
EPN1, SLC20A2, PFAS, HACD3, AKAP7, USP47, TMEM163, NXPH1, CCDC88B, ATP6V0C, TCN1, GTF2I, PTGES3, AFP, BBS10, NDUFS2, MGAT4B, GNAQ, WARS2, CASP14, EID3, SAV1, C10orf62, TLN2, UQCRB,
SOCS4, ABHD15, HLA-DMA, UGT1A8, PAK2, ENHO, LOC727944, NUDT4, PRAF2, SERTAD4, TTR, AMOTL2, PMEPA1, TPD52L2, PATZ1, SALL1, RAB3C, TRPV4, PGK1, STAU2, TYW1, ZBTB20, ITPRID2, TIGD7, RAB2A,
RBP7, CD300LG, RFWD3, UNC5C, PRNT, CHMP7, MMP12, DENND3, HRC, MAGI2, RERE, ASAH2, OR51M1, ILF2, ARHGEF11, BOD1, CLCN7, ANG, PMF1, KAT2A, TRIM46, RMND1, SSBP3, CRYL1, SFI1,
CHAF1A, TRAPPC10, HPS3, BCKDHB, TMEM248, CAVIN2, AIMP1, OSCP1, SRSF6, EMB, CPSF1, DNM1P35, TRDMT1, EXOSC9, C11orf40, RNF170, APOL3, NACAD, SLURP1, MIMS2, GGT1, NDUFB4, ARAF, KLHL30, ENTR1,
CENPW, OGN, PIGM, ACOX1, SPRYD4, H6PD, SLC44A4, EMC10, CDK4, CMBL, COL4A5, NCOA4, ICOS, KLHL12, FGFR2, RNF128, HECTD2, MARCHF8, CEP68, SSR4P1, OSBPL9, WDR7, ZNF592, PRMT6, FRS2,
MGAT1, OR2A9P, AIP, KRTAP17-1, SFRP4, LIPT1, PIN4, H2BC17, PEX16, CA13, VCL, CAPN5, EVC, TRO, SPOUT1, HSPA4L, ZNF384, RCE1, EPHA5, IMPDH2, OR2L3, SLC25A21, RRAGB, GPR180, PURB,
MAML1, SMC5, ELOVL7, OR10G7, AGPS, CHD9, WWC1, LOC100129361, KBTBD7, CCDC33, ADORA2B, SYDE2, MPV17, MTMR11, TFF1, IGHV1-69, IL3RA, SEPTIN7P2, ZNF485, CHMP3, UNC93B1, APOA5, TMC6, SESTD1, SBF1,
HECTD4, HDAC1, NTNG1, VRK1, ZEB2, AFAP1L1, CDK2, PPME1, KLF9, FASN, L3MBTL3, MON1B, RBM43, ULBP3, DNAJC18, SYAP1, ADAM9, SLC25A30, YEATS2, DOCK11, MANBAL, F5, TCEA2, PFN2, MST1R,
TMBIM1, PLA2G3, FGFR3, ALAS1, AIG1, SDHD, FAM162A, VPS13B, AMELY, KCNJ14, CRACD, RAB39A, SDHA, MLST8, ZFP28, H3C6, TCEA3, NPTN, SERPINB6, STARD10, NFATC3, AK1, PLA2G1B, PLEKHG3, CST7,
USP18, GPR84, SCD, RASD1, ACE2, YARS1, GPR26, VTCN1, SOX5, DCAKD, AMY2A, ARSJ, LGALS7B, SMPDL3B, ELAPOR1, RETREG1, FCGR1A, SLC22A11, GFUS, NXNL2, GANAB, ZNF692, PRDM9, SCN1A, MGST3,
CNIH4, CATSPERT, CBL, GYG2, SLC17A1, JCAD, TSSC4, SLC9A2, PURG, RAB3GAP1, RASL12, IQGAP1, SOFU1, PTPN18, GNAT1, EIF4A3, FIBIN, PABPN1, MAFG, DNAAF9, COPS9, PAEP, C2orf42, GATAD2A, MRPL9

Set: icSARS CoV_72Hour_23365422_GSE33267
Study: GSE33267
Link: http://www.ncbi.nlm.nih.gov/geo/query/acc.cgi?acc=GSE33267
